# GABRD

Organism: Homo sapiens
Source: Harmonizome dataset LINCS L1000 CMAP CRISPR Knockout Consensus Signatures
Set type: gene perturbation
Association: gene-gene associations by differential expression of gene A following perturbation of gene B
Measurement: gene expression by L1000 assay

gamma-aminobutyric acid (GABA) A receptor, delta. Gamma-aminobutyric acid (GABA) is the major inhibitory neurotransmitter in the mammalian brain where it acts at GABA-A receptors, which are ligand-gated chloride channels. Chloride conductance of these channels can be modulated by agents such as benzodiazepines that bind to the GABA-A receptor. The GABA-A receptor is generally pentameric and there are five types of subunits: alpha, beta, gamma, delta, and rho. This gene encodes the delta subunit. Mutations in this gene have been associated with susceptibility to generalized epilepsy with febrile seizures, type 5. Alternatively spliced transcript variants have been described for this gene, but their biological validity has not been determined. [provided by RefSeq, Jul 2008] (NCBI Entrez Gene Database, 2563)

Increased expression (250):
DNAJA3 HERPUD1 RPS4Y1 PRDX2 RPA3 BEX1 VCAM1 ADIRF CXCL14 SRC CPVL CXCL9 DPYSL3 OLFM4 RGS5 TNC GET1 CD200 CD320 EIF1AY CCNF TMSB15A CSF2RB CDKN1B TXNDC9
ACAT2 DHCR24 SLC16A1 DNASE1L3 UCHL1 PLAT ID1 TCFL5 PTPRN2 PKIA GSAP LDOC1 CLC IGFBP5 HMGCS1 POLE2 KCNJ2 CA2 GGH DCXR STMN2 RAPGEF5 CTSG TSPAN7 TLR4
CNTNAP2 FAM171A1 DCK PDIA3 LGALS13 KDM5D NELL1 DUT ATP10B FAM162A BCL11A LOXL1 RNASE1 TMX1 FRZB CLEC2B DHFR C7 CALML3 LRP2 FUT8 PER3 BNIP3 RTN1 CPA3
ITGA8 SRSF1 CLU SLC37A4 GUCY1A1 ALDH3A2 CDCA4 PLN DPYD NSL1 PCK1 AQP1 NUSAP1 ENO2 HADHA HTRA1 SELENOP FOXF1 UNC13B PLXNA2 KHDRBS3 GATA2 LRRC17 HELLS CCL19
PI3 AKR1C3 SCD SLC6A8 CCNE2 HINT1 CLCA1 NDUFA5 ZDHHC6 GBA3 LSM5 ACP3 FGFR3 CYB5A CALD1 FABP1 FSTL1 INSIG1 B3GNT1 VIM DACH1 LIG1 ADAMDEC1 LBR DHCR7
TRMT5 MANF MAB21L2 NRN1 COL1A2 JCHAIN ENPP2 WFS1 IARS2 GIMAP4 SV2A KIF11 BASP1 KIF1B EIF4E C1orf115 GSTM3 OLFM1 CDH2 CAMLG GUCY1B1 CDH6 MSMO1 TMED7 KIF18B
COL3A1 CREB3L2 AKT3 PGC MMRN1 ZBTB18 LTA4H NCAPD3 GNAO1 MAT2B CCDC47 MMP1 MTARC1 PCLO CRNKL1 TAF5 CHAC1 GATM PPP3CB GNG10 PRKAR2B TFDP1 CTBP1 ZEB2 CA9
DNAJB9 SEPTIN10 ARPP19 LMNB1 GPI IDO1 PGAP4 HMGN2 VBP1 NTS SLC35A3 LAPTM4B SLC4A4 BMX EAF2 TMEM50B FKBP1B GINS1 NRGN FBXO5 PARM1 SAR1B SKP1 METTL9 PPL
GOLPH3L HSPA13 RAMP3 ADAM19 SULT1B1 SNAP25 XK ISL1 INSIG2 CD177 HLTF USH1C PF4 KAZN MST1 GIPC2 ZNF512B UBA2 HACL2 MACIR SCAND1 LTB TEK COMMD8 NDUFB6
PBX1 PLXNB1 ZNF175 CST7 GZMB CD2 CRLF1 SUCLG2 RCN2 SKIC3 ADI1 PDE4D SRP9 ABCC4 NR2F1 CLGN DEFA6 CDC7 SSBP2 FCER1A GCA GSPT2 HBB PSRC1 CAVIN2

Decreased expression (249):
HSPA1A, ISG15, HSPB1, IFI6, MX1, MAGEA3, APOD, KRT19, IFIT1, TNNT1, HERC6, MGLL, PERP, CXCL8, CDKN1A, TPD52L1, DSP, IFI27, AREG, CRYAB, S100P, MT1X, YBX3, GPRC5A, MVP,
PHLDA2, OSR2, MBOAT7, VAMP8, PRAME, S100A11, IGF2BP3, NT5E, INHBA, MAGEA12, SERPINA5, EPCAM, METRN, GABRP, POLDIP2, XIC, DHRS2, ISG20, ECM1, ZYX, CCNA2, KRT7, KYNU, IER5, OAS3,
KLF6, ISLR, MYBPC1, GADD45A, AZGP1, CD163, MUC5B, TIPARP, LAMA2, SCGB2A1, CFD, IFI44, TNNC1, RELB, RHOBTB3, HTATIP2, TCN1, IFITM1, KRT18, MB, CYP1B1, SPRED2, IFIT3, INPP4B, TFF1,
AMDHD2, SLN, CLEC11A, ATF3, UCP2, HSPH1, TENT5A, ARPC1B, PHLDA1, DCN, PLIN2, LCN2, KRT14, IFI44L, ADAT1, ZMAT3, CKM, SLC1A1, CD14, ANO1, PARP12, RAB9A, CXCL5, DDX21, LAMC2,
IFI16, BIK, SFRP4, JAK1, RBM47, EEF1A2, IL6, QPRT, THBS4, CLTB, FTH1, MAGEA1, IFIH1, CST1, HOMER1, TCIM, UBE2L6, OAS1, POSTN, USP18, DKK1, TNNC2, PRSS23, RAMP1, RXYLT1,
TNFRSF10B, KLHL41, COBL, SERPINA3, NCOA3, COL15A1, IGFBP6, SLC7A5, IFI35, ACSL1, MYH3, DNAJB1, UPP1, SPON2, SPR, TGIF1, ASS1, LAMB1, GCNT3, KLK11, CD55, WDR45, RFTN1, IRF7, MFAP5,
MYO6, NCF2, SERPINB1, F3, STXBP2, MLXIP, TAOK3, SCGB2A2, TUBB2A, CAMK2N1, C3orf52, FHL2, XAF1, S100A8, TTN, KRT15, OAS2, LAMB3, ZNF281, SLC67A1, HSPA2, CEBPB, THBS2, TNFRSF12A, TNFAIP3,
TCTA, PMAIP1, TESC, DEPTOR, CARD10, SLC2A6, SOX4, ICAM1, MAT2A, DLK1, SNAI2, ROBO1, TRIM22, SLC7A7, CARMIL1, LHFPL2, SOD2, PALLD, RIGI, IFITM3, PLIN3, PLK2, PEG3, CXCL2, DNAJB2,
MX2, PHYH, IL1RN, TRAF3IP2, PIP, IRF9, PPM1H, EEIG1, MAGEB2, RSAD2, IFI30, SLC31A2, SLC6A14, TAP1, ITM2A, RTN2, MMP19, FGB, DAAM1, HSPA6, GPNMB, PLPP2, CLIP2, VEGFA, HOMER3,
FXYD5, SERPINH1, GPR137B, ACTA1, IRS2, PPP1R15A, POLR2D, QPCT, GAS7, NEU1, COMT, AHSA1, TJP3, STX4, HERC5, STATH, PDZD2, BAG2, SP100, ALOX5AP, MOCOS, HSPA4L, DUSP10, ELF1

Link: https://ncbi.nlm.nih.gov/gene/2563
